Organism: Rattus norvegicus
Source: Enrichr library TG GATES 2020
Set type: genes differentially expressed in rat or human cells and tissues after a compound
Resource: https://toxico.nibiohn.go.jp/english/

Genes (320):
Fdft1, Myo1b, Acss2, Grb10, Slc7a1, Mknk2, Kctd5, Cryl1, Mafg, Mtss1, Mocs1, Plaat1, Kcnh1, Ppfibp2, Klhl42, Eif2b3, P2rx7, Wasf1, Plekhf1, Pggt1b, LOC102554026, Irs2, Gmppb, Gys2, Togaram1,
Dusp6, B3gnt2, Ednra, Tmcc1, Dgkd, Trib3, St3gal3, Gpcpd1, Oaf, Rbm27, Tsr1, Sh3glb1, Mt2, Fnip1, Trim36, Tnrc6a, Sds, Timm8a1, Ldlr, Msmo1, St6galnac4, Timm9, Ldlrap1, Arhgap6, Hsd17b7,
Cdkn1a, Eef1e1, Xpnpep2, Slc48a1, Prdm10, Edem1, Zfp612, Slc16a10, Ier2, Htatip2, Slc49a4, Dipk1a, Kctd6, Ppp1r10, Slc25a15, Coq10b, Atp1b1, Tcf7l2, Gtpbp4, Zfand5, Hmox1, Id2, Ppat, Ttc7b, Slc22a5,
Nol8, Card10, Net1, Slc25a25, Pptc7, Esrrg, Hmgcr, Cars1, Tnfaip8l1, Por, Rassf6, Fgd4, Sbk1, Fkbp5, Abhd15, Tp53i13, Dhcr7, Lgalsl, Ppm1k, Trio, Tm7sf2, Il6r, Myc, Ndufaf4, Nceh1,
Mvd, Hes6, Itpr1, Gadd45a, Pdrg1, Pira2, Mif, Ppl, Homer1, Hnrnpd, Rab30, Ctdspl, Nr1i2, Slc34a2, Higd1a, Slc19a2, Ppp1r26, Wsb1, Kxd1, Cldn25, Fbxo21, Spast, Prmt3, Acyp1, Csrp2,
Asl, Foxo1, Akr7a3, Gclc, Ablim3, Noct, Ppif, Pcsk9, Hmgcs1, Ppargc1a, Ccdc86, Kcnj8, Mrpl47, Hdhd3, Nfe2, Klhdc8a, Hspb8, Yars1, Polr1f, Whamm, Chka, Nip7, Sdc4, Txnrd1, Gnat1,
Cpt2, Srxn1, Xiap, Hecw2, Maff, Eepd1, Pld1, Tmem62, Sqle, Ubac1, Polg2, Slc35e3, Lrrfip1, Dcaf13, Mcrip2, Cebpz, Nudt4, Acat2, Cep76, Fbxo5, Pde4b, Fzd1, Aacs, Iars1, Wee1,
Inhba, Wwc3, Mid1ip1, Rhobtb1, Ucp2, Bmf, Slc17a3, Pex11a, B4galnt1, Zrsr2-ps1, Chlsn, Irf6, Mbnl2, Tmcc3, Abtb3, Pmm1, Ppcs, Dnajc12, Rhof, Hamp, Sebox, Tgfa, Abhd13, Chmp4c, Arrdc3,
Gclm, Fdps, LOC102555400, Stard4, Smarcd2, Ppp2r2d, Gucy1b2, Chd1l, Otud6b, Prim1, Cpne8, Ypel5, Ppargc1b, LOC501038, Entpd5, Zfp955a, Setd4, Cyfip2, Fgl2, Rrp12, Casp12, Tubb2a, Lancl1, Mafb, Gnl3,
Idi1, Rora, Gtf2h1, Smad7, Dipk1c, Otub2, Dst, Cyp51, Mtmr7, Wasl, AMD2, Slc25a32, Lmo7, Efna1, Elovl6, Tfe3, Syne1, Sowahb, Egr1, Zfp639, Ttpal, Stk4, Sgsm2, Ddx21, LOC100912041,
Mfsd2a, Asf1a, Fmo2, Slc1a4, Id4, Lims2, Raf1, Nr0b2, Xpot, Micu3, Retreg1, Pla2g12a, Mbp, Sigmar1, Rnf144a, Ncdn, Creg1, Gck, Gstk1, Pabpc1l2a, Jun, Ube2g2, Fasn, Pip4p2, Arhgap32,
Adipor2, Wdr91, Mapkapk2, Gne, Cirbp, Kti12, Spon2, Thoc5, Sephs2, Got1, Cipc, Gart, Me1, Chmp1b, Osgin1, Mmp14, Lin7a, Mab21l3, Rrs1, Slc26a1, Scaf11, Chd7, Thbd, Nop56, Ier3,
Clca2, Anks4b, Crem, Eif1a, Mdm2, Polr1e, Cgrrf1, Mex3b, Ireb2, Zkscan1, Slc38a2, Utp20, Slc16a6, Slc41a3, Poteml2, Ugdh, Trim24, Ifrd1, Rapgef4, Exoc8

Gene list: 6hr bromobenzene
